# CPC004 HEPG2 6H-ami-193-10.0

Organism: Homo sapiens
Source: Enrichr library LINCS L1000 Chem Pert
Set type: genes differentially expressed after treatment with a drug or compound
Resource: https://clue.io/

Up-regulated or higher (56):
ADCY3 AGAP2 AK2 AKR1C1 AOAH AP3S2 API5 ARF6 ARID5A ATG12 ATP2B3 ATXN7L1 BAG3 BAZ2A BMP15 CCDC144A CCKBR CCN2 CD86 CD8A CHD7 CHD9 CLN5 CNPPD1 COCH
CPNE6 CRLF1 DPF2 DR1 EPN2 FGA GABRA4 GM2A GOSR1 GPRASP3 GTF2E2 HFE INHBE KAT7 KCNF1 KHDRBS3 NPBWR2 NRG1 PAGR1 PAPPA2 PDE4A PLS1 PRY PSMA7 RELB
RPA2 STXBP2 TM9SF3 ZWINT ZXDB ZXDC

Down-regulated or lower (42):
ABCC6, ACTL7A, AKT1, AOX1, AP1M2, ATP2B2, CA3, CASP1, CCDC22, CD47, CDC45, CDKN2D, CIB2, CRBN, DBP, DGAT1, DNAH6, DNAJC4, DUT, EID1, ELK4, EPM2A, FBXO21, FEZ2, FN1,
FRS2, GNAS, IDH3B, IL6ST, ITGA8, LILRB3, MLN, MYDGF, NALF2, NEDD4L, NPAS1, NPAS2, PHKA1, RETREG2, TIPARP, TJP1, WDR26
